# LJP006 LNCAP 24H-linifanib-10

Organism: Homo sapiens
Source: Enrichr library LINCS L1000 Chem Pert
Set type: genes differentially expressed after treatment with a drug or compound
Resource: https://clue.io/

Up-regulated or higher (123):
ABI1, AKR1C3, AMD1, ANXA11, AQP1, ARHGEF2, ARPP19, ATP2B4, B4GALT5, BAMBI, BCAT1, BMP2, C4BPA, CA1, CD55, CD59, CD99, CDC42, CDKN1A, CLEC2B, CLEC3B, CLU, CXADR, CXCL14, CYP4B1,
DAB2, DNMBP, ELF3, ELK3, EMX2, ENG, ENPP2, ESR1, ETS2, FUCA1, GATA6, GLRX, GLUL, GPNMB, GSN, H3-3B, HBD, HECA, HES1, HOXA10, HOXB7, ID2, IGF2BP3, IGFBP2, IGFBP3,
IGFBP7, IGHM, IGSF3, JAG1, KDM3A, LAMC1, LAPTM5, LCN2, LEF1, LMO2, LTF, LYZ, MAGEA1, MAGEA3, MAGEA6, MAPKAPK2, MERTK, MGLL, MICAL2, MMP12, MMP7, MOK, MSX1, NPC1, NRGN,
OLFM4, P4HA2, PAK1, PECAM1, PERP, PHLDA2, PLPP3, PMP22, PRKCB, PROCR, PROM1, RAI2, RAP1GAP, RNASE1, RRAGC, SCARB2, SCGB1A1, SDC2, SDC4, SELENBP1, SELENOP, SERINC5, SERPINA3, SFTPC, SH3BGRL3,
SOD1, SRGN, STC1, STOM, STX3, STXBP6, TFPI, TIMP2, TM4SF1, TMC5, TNS1, TSC22D3, TXNIP, USP14, VGLL4, VIM, WAPL, WLS, WSB1, YY1AP1, ZFP36L1, ZFP36L2, ZIC1

Down-regulated or lower (137):
ASCC3, VCAN, CCN1, KHK, GMPPB, CLDN10, SLC25A13, COPS7A, CALR, SKIC2, DUSP10, AMIGO2, ZNF302, SERPINE2, DLK1, SLC25A11, HDAC6, RPA3, SLC2A6, ORMDL2, MCM7, NQO2, DNPH1, DHRS2, GATA3,
NID2, CDK2, ABCB6, PILRB, POLR2E, S100A2, UCP2, TM7SF2, FAH, RAD51C, TIMM8B, HSPA8, LCMT2, TAF10, MSRB1, BEX3, PCYOX1L, BRCA1, NME5, DHFR, SNAPC5, STAP2, KCNJ16, NIPSNAP1, PTPRD,
PLGRKT, C3, PEG3, CEP15, CBR1, PLSCR3, ITFG1, ASS1, TFPI2, RNASEH2A, GCDH, POP5, SFRP1, NOL3, CYBA, P2RX5, CAPN1, G0S2, COA3, COPS6, NAMPT, MTHFD1, FHOD3, TNS3, OXLD1,
CLGN, EHD3, RRM2, C6orf120, RXYLT1, DDX17, BBOX1, NRCAM, PEX10, IMPDH2, BACE1, MRPS16, MCM3, CCND2, SIK1, THBS1, TMEM14A, SLC38A1, HOOK2, THTPA, NR3C1, PTP4A1, COG4, MSRA, CCN2,
MRPS33, IRS2, PAN2, PCK2, MYCBP2, NR4A2, BCCIP, ABAT, FAM216A, EBP, PEG10, FBXO9, NDUFAF3, SUCLG2, DCN, EPHX2, RFC5, ZDHHC6, MRPL12, RIDA, RBKS, COL11A1, ARMCX3, COLEC11, LONP2,
SYNCRIP, DARS1, ACADM, PDE4B, FARSA, ACADVL, WASHC4, ADIRF, RFX5, DDC, RGS13, POLD4
